# Mok knockout mouse GSE15729 sample 2010

Organism: Mus musculus
Source: Enrichr library Gene Perturbations from GEO
Set type: genes differentially expressed after knockdown, knockout, mutation or overexpression of the named gene
Resource: http://www.ncbi.nlm.nih.gov/geo/

Up-regulated or higher (315):
0710001D07Rik, 2900002J02Rik, 3110005L24Rik, 4931408D14Rik, 5830436I19RIK, 9430081I23Rik, 9630009C16, A130040M12Rik, A530053G22Rik, Ablim3, Acacb, Acads, Acadvl, Ache, Acot1, Acta1, Actn2, Actn3, Adamts15, Adgrf5, Adgrl4, Agfg2, Agpat2, Agtr1a, AI504432,
Aifm2, Aldh1a7, Ampd1, Amph, Ankrd23, Aox3, Aqp5, Por, Arrdc2, Aspg, Astn1, Atosa, Atp2a1, Avil, B230114P17Rik, Basp1, BC094435, Bckdha, Bex1, Bex2, C1qtnf9, Ca4, Cadps, Calhm6, Cd300lg,
Cd3d, Cd3g, Cdh1, Celf4, Chac1, Chchd10, Chga, Chgb, Chil3, Chl1, Chrna3, Cidea, Cidec, Ckm, Ckmt2, Clca1, Cldn8, Cmya5, Cntn1, Coro2a, Cox7a1, Cplx2, Cpt1b, Crisp1, Crls1,
Cry1, Cstad, Ctxn1, Cxcl13, Cxcr4, Cyp1a1, Cyp2b10, Cyp2d22, Cyp4a12a, Cyp4b1, D130051D11Rik, Dbh, Ddc, Ddt, Decr2, Defb1, Dgat2, Doc2b, Dusp26, E130014H10Rik, Ech1, Eef1a2, Elavl2, Elovl3, Elovl6,
Eno2, Eno3, Ephx2, Erdr1x, Ermardl1, Fabp5, Fabp7, Fam107a, Fam110d, Fam13a, Fasn, Fbp2, Fbxo31, Foxa1, Fstl5, G530011O06Rik, Galnt15, Gap43, Gbe1, Glo1, Glul, Gm11827, Gm16136, GM19270, GM19729,
GM2818, GM3601, Gm4274, Gm8221, Gmnn, Gng3, Got1, Gpihbp1, Gys2, H19, Hadha, Hadhb, Higd1c, Hoxc10, Hoxc8, Hpcal4, Htr3a, Htra4, Ifit1, Ifitm1, Igfbp3, Igha, Ighg1, Igkv12-46, Ina,
Jchain, Kcna5, Kif21a, Lcn2, Lgals4, Lhx8, Lmod2, LOC100504898, LOC100505173, LOC381765, LOC433053, Lonrf3, Lpin1, Lrg1, Lrp11, Lrrc26, Ltf, Map3k6, Ebf3, Mcf2l, Minar2, Mlxipl, Mpdu1, Mpzl2, Mt2,
Mtarc1, Mtmr14, Mybpc1, Myh1, Myh2, Myl1, Myl2, Myl3, Mylpf, Myom2, Myot, Nampt, Nap1l5, Napb, Nat8l, Neb, Nefh, Nefl, Nefm, Nemp2, Ngp, Npy, Nrap, Nsg2, Ntrk1,
Oplah, Orm1, Otop1, Pagr1a, Pals2, Pate4, Pbld1, Pcbd1, Pcdh11x, Pcsk1n, Pdk2, Pdxp, Pfkl, Pgd, Pglyrp1, Pirt, Plbd1, Plet1os, Plin5, Poln, Ppfibp2, Ppp2r2b, Prg4, Prkar1b, Prkcq,
Prodh, Prom1, Prph, Pvalb, Pygl, Rab3b, Rab4a, Ralgds, Rasl2-9, Resp18, Ret, Retreg1, Rgs1, Rit2, Rnf125, Robo4, Rpl3l, Rtn1, Rundc3b, Ryr1, S100a8, S100a9, S100b, S1pr3, Sbk1,
Cd36, Scg2, Scg3, Scg5, Scgb1a1, Scgb3a1, Scn4b, Semg1, Serpina3g, Serpina3n, Sgpp2, Sh2d1a, Sh2d3c, Sh3gl3, Slc10a4-ps, Slc18a2, Slc22a3, Slc25a1, Slc25a20, Slc27a2, Slc6a15, Slc6a2, Slc7a14, Smim48, Snap25,
Snap91, Sncg, Xdh, Spink8, Stmn2, Stmn3, Svs4, Svs5, Syn2, Syt1, Syt4, Syt9, Th, Tha1, Thbs4, Thrsp, Timp4, Tkt, Tmem130, Tmod4, Tnnc2, Tnni2, Tnnt3, Trim54, Trim63,
Tsks, Tspan13, Ttn, Tubb2b, Tubb3, Ubd, Uqcr10, Uqcrc1, Usp2, Wfdc15b, Wfdc2, Wipf3, Zbtb16, Zcchc12, Zcchc18

Down-regulated or lower (284):
1110059G02Rik, 1810055G02Rik, 2310015D24Rik, 2310022B05Rik, 2310030G06Rik, 2310045N14Rik, 2310076G05Rik, 2810433D01Rik, 2900054C01Rik, 9130008F23Rik, 9330177L23RIK, Abra, Actr3b, AI256396, AI314604, AI414108, AI451250, AI507597, AI645535, Akr1c14, Anln, Anxa3, Astn2, Atf3, AU021092,
B3galt2, B3gnt9, Bace2, Bambi, Bcl6, Bdh1, Bdnf, Bmp4, Bmp6, Bmx, Btbd10, C1galt1, C1qtnf2, C1qtnf3, Cacnb2, Calhm5, Casq1, Cav3, Ccl12, Ccn2, Ccn4, Ccn5, Ccrl2, Cd109, Cdh11,
Cdr2, Chordc1, Chrna1, Chsy1, Chsy3, Ckap4, Cks1b, Cldn10, Clec11a, Clec4a3, Clmp, Cnksr3, Col15a1, Col4a5, Col5a2, Coq10b, Creb3l1, Creld2, Crispld1, Cthrc1, Ctsh, Cyp26b1, Dapk2, Dgkg, Dnaja1,
Dnajb4, Dubr, Ear12, Ecrg4, Efhc2, Efhd1, Eln, Emb, Eml1, Enah, Ereg, Fam114a1, Fam81a, Fat1, Fbxo30, Fcrl2, Fgl2, Fmod, Fos, Fosb, Foxc2, Foxs1, Gask1b, Gem, Ggcx,
Ggh, Gipc2, Gkn3, Glt28d2, Glycam1, Gm11627, Gm13889, Gnb4, Golt1b, Gpc2, Gpx8, Gucy1b1, Gxylt2, Hacd1, Haus8, Hbegf, Hdac9, Hhip, Homer1, Hoxb5os, Hspa1a, Hspa1b, Hspa1l, Hspb2, Hsph1,
Icam2, Id2, Ift43, Igf1, Igfbp2, Ihh, Il17b, Iqschfp, Irf6, Itga8, Itga9, Itih2, Jazf1, Josd2, Jpt2, Kank4, Kcnab1, Kcnmb1, Kdelr3, Klhl30, Krt80, Ky, Lancl3, Lbh, Lmcd1,
LOC100048884, Lox, Lratd1, Ltbp1, Ly75, Lypd8l, Magohb, Manba, Manf, Map3k7cl, Mcam, Med27, Mettl24, Mfap4, Mmp12, Msrb3, Mup10, Mup7, Myl7, Mylk4, Napepld, Nedd9, Nexn, Nfil3, Npas4,
Npnt, Nr1d1, Ear2, Nr4a1, Ntf3, Olfml2b, P3h2, P3h3, P4ha1, Pam, Pamr1, Pdgfd, Pdgfrl, Pip5k1b, Plaat1, Plod2, Poglut3, Popdc1, Ppbp, Ppp1r14c, Ppp1r18, Ppp1r26, Ppp1r36, Pprc1, Prrx2,
Cap1, Ptgs2, Ptprz1, Pycr1, Qpct, Ramp1, Rcan2, Retnla, Rgs4, Rnd1, Rnd3, Rock1, Rrad, Rtl8c, S100a4, Saa3, Sacs, Schip1, Scube3, Scx, Sdf2l1, Sec23a, Sec24d, Selp, Sema3a,
Sema3c, Serpine1, Sertad4, Sfrp1, Sfrp2, Sgcg, Sgms2, Spp1, Slc2a10, Slc2a13, Slc4a10, Slc9a2, Smad6, Snord123, Sntg2, Sost, Sphkap, Srpx, Stk38l, Stum, Susd5, Tafa1, Tbx18, Tceal1, Tceal3,
Tceal8, Tent5b, Tgfb2, Thbs1, Tm4sf1, Tm6sf1, Tmem117, Tmem263, Tmem45a, Tmem47, Tmsb15a, Tmsb15l, Tnfrsf12a, Tnmd, Triqk, Tshz3, Tspan2, Tspan6, Ubtd2, Unc5d, Vasn, Vcl, Vnn1, Wfdc1, Wfdc21,
Wif1, Wtip, Xirp1, Zcchc10, Zfp382, Zfp449, Zfp52, Zfp9, Zfp994

Study: GSE15729
